Organism: Homo sapiens
Source: CM4AI KOLF21J CRISPRi Gene Perturbation Atlas, Harmonizome

Up-regulated genes (270):
ABCA10, ABCC4, ADTRP, AKAP3, AKR1B15, ALDH1A3, ALDH3B1, ALKBH8, ALOX12, ARHGDIB, ARL13A, ARL14EPL, ARL5C, ASCL2, ATP11A, B3GALT2, BCL7A, BLNK, BNIP5, BPNT2, BRINP3, C18orf63, C19orf38, C1orf141, C1orf146,
C22orf15, C3orf22, CA5A, CACNG3, CADPS, CALHM5, CALML6, CBX4, CBX8, CC2D2B, CCDC198, CD177, CD6, CDC37, CDH13, CDK6, CDRT15L2, CEP350, CERS6, CFAP107, CFAP263, CFAP44, CFAP57, CFAP74, CLEC6A,
CLK2, CLRN1, CMBL, CNR2, COPS7B, CRYGA, CSTF1, CYLC1, DCST1, DEFB109B, DEPP1, DGAT2L6, DGKG, DHRS7C, DIS3L, DKK1, DLX4, DNAJC22, DRD2, EDNRB, EFHC2, ELAVL4, ENAM, ENTHD1, EPB42,
ERVW-1, EXOC1L, FABP12, FAM13A, FAM193B, FAM221B, FBXL19, FGL2, FMO4, FOXI2, FXYD3, FZD1, GALP, GAPDHS, GARIN4, GFI1, GLYAT, GNRH2, GOLGA6C, GPR162, GPR179, GPR35, GPR37, GPR61, GPR62,
GPR75, GPR83, GPRC5A, GTSE1, GUCY1A1, HELT, HIGD1C, HINT3, HLA-DQA1, HLX, HSPB9, HSPD1, IFIT1B, IGSF23, IL17B, IL1A, IL22RA1, IMPG1, IRX1, ITGA5, ITPKA, IZUMO1, IZUMO4, KIAA1210, KIF15,
KLF4, KLHL1, KRR1, KTI12, LBX2, LDLRAD3, LDLRAP1, LKAAEAR1, LMAN2L, LMF1, LPO, MAGEB2, MAP2K5, MAPK7, MBD3L3, MCHR1, MEPE, MIER1, MMP12, MOB4, MPL, MRC1, MS4A4A, MYOM2, MYPN,
NAT16, NEK3, NEUROD4, NOX3, NPIPA8, NPIPB8, NPSR1, NR2F1, NR6A1, NRGN, NTRK1, NUDT18, NUTM2B, OPRL1, OR10G3, OR2H2, OR4D2, OR9Q1, OTOS, OXER1, P2RY2, PCDH8, PCDHA2, PCDHB14, PCDHB4,
PDE4C, PECAM1, PFKM, PLGLB2, PMP22, PPARGC1B, PPP1R27, PRCP, PRDM2, PRDM7, PRDM9, PRG2, PRSS22, PRSS54, PRUNE2, PTGDR2, PTGS2, RABGAP1, RAD1, RAET1G, RASA4, RFPL2, RGPD3, RHOXF2B, RNASEH2B,
RNF113B, RSPO1, RUNX3, S100A14, S1PR3, SAA4, SAMD7, SASH3, SCGN, SCN10A, SDR9C7, SERPINB8, SGPP2, SINHCAF, SIX6, SLC31A2, SLC4A9, SMAD2, SMOX, SMYD3, SNTG2, SOWAHB, SPAAR, SPAG6, SPATA31C1,
SPMIP9, SPTY2D1, SRD5A2, STARD3, STMN4, STMND1, TAOK1, TAS2R3, TDRD12, TEKT5, THAP2, THSD8, TINF2, TMEM270, TMEM82, TMPRSS11A, TRAF3IP3, TRIM42, TRIM55, TRPC5OS, TRPV3, TSPAN8, TUBGCP6, TXNDC8, TYR,
UBE2L5, UBXN10, UCP3, USP12, VIT, VN1R1, VSX1, VWA5B1, VWA7, WFIKKN2, WNT11, WNT8B, ZACN, ZC2HC1B, ZNF541, ZNF543, ZNF560, ZNF660, ZNF804A, ZSCAN4

Silenced gene: ZNF155
